Organism: Homo sapiens
Source: Harmonizome dataset LINCS L1000 CMAP CRISPR Knockout Consensus Signatures
Set type: gene perturbation
Association: gene-gene associations by differential expression of gene A following perturbation of gene B
Measurement: gene expression by L1000 assay

Increased expression (250):
BLTP2, FABP4, TMEM45A, NR2F2, PDLIM3, MEF2C, EEF1A2, CRIP2, NR2F1, C1orf115, METRN, LCP1, ARID4A, SFRP1, TMSB15A, NRN1, RFC2, POLE2, SPARCL1, SYNM, KIF20A, PSRC1, FASN, TBC1D9, PLK1,
PEG3, TFPI, LMNB1, DLGAP5, CCNF, CPVL, ALDH1A2, CXCL12, PBX1, LEPR, RFC5, FST, KCTD12, SERPINF1, CD36, COL6A2, IGFBP4, PROM1, SUB1, HOXC6, CAV1, AK4, FABP7, PDGFRL, OIP5,
LAPTM4B, CCL19, LGALS1, PLIN1, POGLUT2, ID1, NUCKS1, LGALS13, ADH1B, NELL1, USP13, S100A7, ITM2A, WWTR1, PTCH1, ZBTB18, TMT1A, IQGAP2, BNIP3, LMNB2, RPA3, FZD6, IGF1, SRPX, FLOT2,
ESR1, DPYD, KANK2, RAD23B, NFIB, TCF4, C1R, MGP, LAMP5, VWF, MELK, C7, BIRC5, ZFP36L1, NMU, MB, NUSAP1, MGLL, RXRA, RNPS1, LMO2, GTSE1, PRKAR2B, SRC, F2R,
BIN1, AP1S2, OLFM1, DPYSL2, CILP, EMP2, SPC25, HMGB2, ACAT2, CCL21, CLEC10A, PLBD1, PRC1, SRGN, ENO3, SLC25A11, ZBTB20, VBP1, PACSIN3, HELLS, MAOB, GAS1, GRB14, LBR, SLC2A4RG,
SLN, TRIB2, MAD2L1, TSPAN7, PBK, EPHX1, FGL2, UBL4A, NES, WNT5A, GNG12, KIF18B, ABCA8, IGFBP1, IDH2, GPC3, SERPINE2, SLC43A3, ACKR1, APOD, MCUB, RDX, MCM2, MAFB, ADIPOQ,
FUS, GPX3, CASP10, HHEX, ICMT, GINS1, PIP, CTDSPL, SPON2, PDLIM2, HMMR, DCAF10, RBM3, PIMREG, EIF4H, CST3, TNNC2, TNFSF13B, MYOZ1, CALML5, IARS2, H1-10, SPAG5, H2AZ2, MYBPC1,
MYOT, TNNI2, CHRDL1, KIF11, MYL1, ESD, BCHE, EMP3, KLHL41, F13A1, TMEM109, CDCA4, LHFPL6, BTBD2, MTA1, MYH2, ALDH1A3, KCND3, ANKRD10, ANP32E, TTN, SRM, NEIL3, TEAD4, BEX3,
COL6A1, SYNGR2, SPRY2, DEGS1, DEPDC1, NCAPG2, HMGN5, PPP1R1A, IRAK1, FBXW2, SASH1, SPRY1, MRPL12, KIF14, CNOT7, PTP4A3, RNASEH2A, BST2, SPINK5, TEX30, HMGB1, FOXM1, TYRO3, CDC42EP4, ELK3,
KLHDC3, RELN, CD93, KIF4A, ENG, COL15A1, MYH11, PRMT1, RAD54B, C1orf174, ASPM, SORBS3, SEC23A, MACROH2A1, GUCY1A1, SLC37A4, TCEAL9, CKM, C2CD5, SMARCD2, HNRNPM, ACTA1, CLEC2B, STARD13, FSTL1

Decreased expression (250):
DIPK1A EGR1 COL11A1 IFI27 CEACAM6 RGCC CEMIP ASS1 NEBL INHBA GADD45A CDKN1A FXYD3 MSMB TRIM22 ISG20 CXCL2 ATF3 FOSL2 SPOCK1 CXCL8 S100P AZU1 CHAC1 VEGFA
DDIT3 PRTN3 TAC1 AOC1 GPR137B LGALS4 LAMC2 SLC12A2 AREG EPCAM CXCL1 SAT1 PMAIP1 MME LRRN3 ITGAV UCHL1 YPEL5 PPP1R15A NEDD9 CCL20 SERPINA1 MVP FNDC3B IFI6
IL1B SPINK1 TLR4 TNFRSF10B OLFM4 STX3 CXCL3 UBE2L6 KCNJ15 S100A10 TSC22D3 SLC2A5 MIR22HG CHGB SH3YL1 DMTF1 MPO TCIM ASNS IL33R TUFT1 BTG3 NPIPB3 PAK1 AAMDC
ELANE MAP1LC3B KRT19 PLAU GSDMB BIK CD55 BEX1 HBEGF FHL2 CEACAM5 SLC15A2 CDH1 ECM1 ALOX5 CCN2 SNAP25 PCP4 KRT7 BCAS1 UXS1 OFD1 ANXA3 QPCT CHMP4A
LXN TRPA1 TFF1 NR4A2 FLT3 BBOX1 COL16A1 CPA3 GAB2 TNFRSF12A CLDN7 CDH17 CD58 PGGHG TOX CTSE SERPINI1 ZNF804A STXBP6 DNAJC6 POU4F1 TARBP1 TCN1 COMP SPINK4
P4HA2 SLC16A4 OPTN GATA6 S100A11 ZNF195 ATP8B4 S100A6 MCL1 TRAPPC3 KLF6 MUC2 FEZ1 ZNF83 AGTR1 SULT1C2 PTPRN2 NFIL3 POSTN TFF3 RTP4 ALOX5AP HMOX1 EDN1 EZR
S100A14 BPGM MXRA7 TJP2 GPX2 RRAS2 PHLDA2 ME3 C21orf91 BMP2 SCNN1A FADS3 MAPKAPK5 PARP8 OGA LIMK2 FBXO2 GREM1 SV2C TMEM176B CREB3L1 SULF1 KCNJ16 MMP10 ZC3H12A
MAST4 IL1A EIF2AK3 SUGCT EGFL6 MAGEA4 ZBED2 RBKS ARL14 ARHGEF40 GALNT3 ZEB2 BCL2A1 TP53I3 CST1 OSBPL2 ZNF165 LGR5 PRUNE2 FOSB KIN TAP1 CCL4 STC2 ABHD4
REL SELE ARG2 AUTS2 LCN2 MICALL2 TGIF1 MAP7 SLC2A1 MXRA5 SERPINB1 RUBCNL TNFSF4 SDC4 TNFAIP6 RND1 EIF2S3 DDA1 CLEC5A TRH RCAN1 STX4 IGF2R CLDN10 TKTL1
MBOAT7 APOLD1 NADSYN1 ZMYM2 H2AC6 CXCL5 NR4A3 CYP24A1 CXCL10 TMEM35A FERMT1 DHX32 HMGCS1 KRT20 LPXN C1GALT1 PER1 RSRP1 SELENBP1 EGR4 TIPARP TSPAN1 UFD1 PLCB4 GSTT1

Set: P2RY14
purinergic receptor P2Y, G-protein coupled, 14. The product of this gene belongs to the family of G-protein coupled receptors, which contains several receptor subtypes with different pharmacological selectivity for various adenosine and uridine nucleotides. This receptor is a P2Y purinergic receptor for UDP-glucose and other UDP-sugars coupled to G-proteins. It has been implicated in extending the known immune system functions of P2Y receptors by participating in the regulation of the stem cell compartment, and it may also play a role in neuroimmune function. Two transcript variants encoding the same protein have been identified for this gene. [provided by RefSeq, Jul 2008] (NCBI Entrez Gene Database, 9934)
Link: https://ncbi.nlm.nih.gov/gene/9934
